# GENES_CORRELATED_WITH_NFE2L2_DEPENDENCY

Organism: Homo sapiens
Source: MSigDB 2026.2.Hs, computational perturbation signatures

Genes correlated with the sensitivity to CRISPR knockdown of gene NFE2L2. The procedure to generate this gene set is as follows: we began by generating a CRISPR sensitivity vector using the negative relative cell viability readouts from the DepMap CRISPR screen (release 25Q3, Broad Institute) for gene NFE2L2. We aligned this dependency data with DepMap global mRNA expression data (CCLE mRNA, release 25Q3), retaining only the 1,106 cell lines present in both datasets. The overlapping samples were randomly partitioned into a Training Set (66%) and a Test Set (34%). Using an information-theoretic association metric, we quantified the association between the CRISPR dependency target and the mRNA expression of every gene in the training set. This process ranked genes based on how closely their expression aligned with the specific gene NFE2L2 CRISPR dependency. Subsequently, we performed a gene set optimization procedure. Using varying numbers of the top-ranked genes we constructed candidate gene signatures. We then computed the association of their ssGSEA-derived enrichment scores against the CRISPR target, and identified the gene set size that maximized the association score in the training data. This procedure defined the final genetic perturbation-based gene set for gene NFE2L2. Finally, we validated the gene set against the target in the test set to ensure it exceeded a minimum association threshold (0.20).

Members (65):
ABCC3, AKR1B10, AKR1B15, AKR1C1, AKR1C2, AKR1C3, ALDH3A1, ALDH3B1, ANXA10, ASPH, AVPI1, B4GALT1, BLVRB, C1S, C3, CBR1, CELSR1, CES1, CLU, CYP4F11, CYP4F3, EPAS1, EPHX1, FBXW10, FBXW10B,
FTH1, G6PD, GCLM, GCNT3, GPC1, HECW1, HHIPL2, HTATIP2, HTR1D, IL20RB, KRT7, KYNU, MAFK, ME1, NQO1, ORMDL2, OSGIN1, OSMR, P2RY6, PANX2, PGD, PI3, PRSS23, PTGR1, PTHLH,
RAB5IF, RAET1G, SDC1, SIK1, SMOX, SQSTM1, SRXN1, TBC1D2, TMEM92, TRIM16, TSKU, TXN, TXNRD1, UGDH, ZC3H12A
